Organism: Homo sapiens
Source: Harmonizome dataset Carcinogenome Chemical Perturbation Carcinogenicity Signatures
Set type: small molecule perturbation
Association: gene-small molecule perturbation associations by differential expression of gene following small molecule perturbation
Measurement: gene expression by L1000 assay

Increased expression (1000):
NANOS3, HMOX1, AARS1, LOC128125814, RAP1GAP, FOXO4, ARHGEF2, HERPUD1, SQSTM1, RELB, IGFBP3, NLRP4, ARID5B, ITFG1, UBQLN2, VAT1, CIRSR, GFPT1, DNAJB9, HYOU1, UGDH, MTHFD2, SOX4, CHAC1, MMAB,
RRAGC, GARS1, ATF3, WDR19, CEBPD, LOC102724560, CALCOCO1, SLC1A4, NUCB2, TRIB1, TIMP2, SIRT1, LIN37, CARS1, EDEM1, WIPI1, ATF4, CDKN1B, PCK2, BSDC1, WFS1, GDI1, SPSB1, SIK2, DYRK3,
CNNM2, JADE3, HDAC5, ZBTB10, STX4, MACO1, DNAJB2, GTPBP2, GCC1, ANGPTL2, GRB10, CCDC71, MXI1, SCN3A, TRIB3, OSBPL2, HBP1, PPP1R15A, PDXDC1, OSBP, LEFTY1, MOCS1, FBLN2, CSRNP2, CLCN6,
NDRG1, FSD1, KATNIP, SNAPC2, RMC1, HSF4, FICD, HECTD3, NHLH1, TBC1D17, ZNRF2, POLI, GID4, KDM7A, HOXA3, SCGB2A2, ABHD4, LOC107985101, DEPP1, PGPEP1, FAM193A, NUPR1, TMEM212, RORC, CELF3,
CCDC87, CAMTA2, PLEKHM2, FGFR4, ULK1, SLC28A3, CIAO3, SARS1, CLIP3, CLK3, EIF2AK3, IQSEC2, CYTH2, ICAM5, KDM6B, ATG2B, B3GNT3, STK10, SPATA2L, TOP6BL, HS1BP3, BTG1, SART1, ZNF586, HOXB1,
SCGB1D2, INPP5K, MARF1, ATP9A, CTC1, POLD4, TRIM2, BBC3, GLRX, THBS3, PMAIP1, GRIN2A, RAPGEF3, ARMCX3, CELA2B, GREM1, HHLA1, STXBP5L, PNRC1, ABL2, PDGFRB, SARM1, HAO2, N4BP3, RNF122,
DUSP8, WDR7, RB1CC1, GSE1, STAT2, GPR153, RCE1, NPFFR1, AGPAT4, ACVR1, KDM4C, SIAH1, TBC1D15, VAV3, ZNF250, ANKRD37, SAGE1, WRNIP1, ARID3A, APBB3, DNMT3A, SYNPO2, CACNA1C, DNAH2, CEACAM4,
NAB2, ACTMAP, PLEKHS1, NXPH3, MNT, SLC3A2, GABARAPL1, RIPK1, ADGRD2, MYO16, CSPP1, MYLK, TRPV5, KLK1, SLC2A10, RNF103, SLC38A2, IFRD1, CLDN14, DKKL1, ADAM2, DOC2B, MTFR1, HINFP, VAC14,
SLC6A9, HMX1, PDE1B, DNAI4, RHCE, CNMD, PLGLB2, SLC6A13, ST3GAL1, H2BC21, SS18L1, PHF1, SLC19A3, CPLX3, EBLN2, PODNL1, ARID5A, FOXH1, UNC5B, GAREM1, GRAMD1C, RGS16, SEMA5A, DCSTAMP, TESK1,
OSER1, CCDC28A, MMP1, NHERF4, SUPV3L1, PARP6, CRYGB, CLCN7, RPS6KA2, CELSR3, TMEM94, STX1A, ARL4D, MZB1, MFGE8, KLHL24, ASNS, PPOX, SPSB3, MYRIP, CCNP, MAFG, SPATA7, VEGFA, SOCS2,
EFNA1, PPFIA2, PLXNB3, AP1G1, PWWP3A, STBD1, ZFPM2, TTC21B, GRB7, SLC35E2B, SHC2, ZC2HC1A, NALF1, ZNG1A, FKBP6, ELAVL3, PHF21A, BRWD1, TTC17, G6PC2, ZNF446, GYPC, PCDHB1, ZNF354A, NXPH4,
MNX1, PPP1R14D, TREML2, SDK2, TRAPPC6A, CEBPG, PLXNA3, ZNF235, MED9, SORCS3, NR5A1, INPPL1, SLC30A1, CYP26A1, GCC2, KLF11, SCN8A, DDX42, BRME1, SLC17A5, TACR2, TLN2, PPP1R16B, ATP6V1B1, UNC13A,
INHBE, AIPL1, JHY, CATSPERB, PPP2R5B, KLF13, NFE2L1, ARVCF, SLC5A5, PLA2G6, CPLANE2, VPS11, SRSF4, BARX1, TNFRSF11A, SERTAD3, CDK5RAP3, SLC34A2, RUBCNL, NFKBIL1, LUZP4, ATOSB, FRAT1, JOSD1, INO80B,
ERBB4, SLC38A7, PCDHGB5, B3GALT4, TERT, AQP8, H2AC6, SCG3, ZNF165, LMX1B, KDM6A, HNF4G, DOC2A, VPS41, ACKR3, NPPA, RAB15, OR10H3, SSTR3, LMBR1L, NOS1AP, IL19, GAB2, ZNF75D, ZBTB17,
TCF7, ADAMTS12, PIK3IP1, LARP6, KLHL21, THEMIS2, COMP, IL25, EIF2B4, SLC7A4, NFASC, MOGAT3, NT5E, SULF1, CCNG2, PPP1R9A, CAPN9, TP53BP2, MAPK7, SALL1, FBXL7, DCUN1D4, SPMAP2, DPP4, PXDC1,
EMX1, RAI14, ICAM1, TRPM6, MUC3B, RASL10A, CYSLTR2, CUL7, ZRSR2, HRK, WARS1, THRB, ADAMTS5, MAPK8, ZNF254, KCNE2, NMNAT2, PIK3CA, PDZRN3, KIAA1614, DAB2, ZBTB39, DAGLA, SYT5, ZNF682,
ISG20, PRLH, GHSR, RFX3, CYP2C19, STON1, ATG13, TEX11, P2RX4, PIM2, ELMO1, IGFBP5, CD55, FOS, HSD17B14, OPTN, WBP4, GPRC5D, NEUROG3, GJC2, MASP1, KIF26B, ZNF500, TRIM49D2, STX5,
LOC122526780, ZFPM1, KLF3, ACR, HOXC5, KCND2, ZNF440, SPIN2A, TRIM10, CEBPE, ZBTB22, GPR176, PRR14, ZNF778, TERF2IP, KIF24, PBXIP1, GDF3, DLGAP4, SNED1, ARHGAP32, CRLF2, OR7A10, KCNN3, SHC3,
LPA, TSC1, NPHP1, SOX10, ARHGAP5, YIPF3, LHB, BRSK2, NXPE4, XDH, KLF7, EPAS1, SAFB, EFCAB6, PI4K2A, PROZ, RHBDF1, UBE2Q1, TBX6, THBS2, PALM, ZNF154, H2BC17, CCL2, ARHGEF38,
ELL, OR3A1, CHST1, KLHDC2, SNAI1, AJAP1, STXBP1, MLNR, TNFRSF11B, DUSP10, NTNG2, SRCAP, KLF6, PTPRS, GAGE8, CLDN6, COLEC10, ESS2, CD2AP, PRSS16, HIVEP1, TAC3, MCHR1, CLDN17, RAB17,
MAP1LC3B, ARHGAP33, ZNF550, RALA, TMEM140, CTIF, UBXN7, FSHB, THAP9, DRD1, RPS6KA6, CABP5, SEMA7A, SMIM40, KRT83, PRDM14, RHAG, ROBO3, ZCCHC2, DOT1L, CDH12, B3GALT5, RASAL1, LHX3, GALNT8,
GUCA2A, MEF2D, TAS2R7, DGKI, SWAP70, QPCTL, TMEM53, HTR1E, CHD6, MAT1A, MTSS1, SLC22A13, CCR9, KLK14, PPIL6, SLC6A12, CBFA2T2, BDKRB2, HMGXB3, RASL11B, CNKSR3, ZNF821, SAMD4B, MYF5, ADAM11,
MYBPH, GPKOW, SYNE3, ADAM21, PIP5K1C, SH3GLB1, ZNF674, EXOC6B, STUM, ITGA1, VSIG2, PLD2, PRSS50, CETN1, STAG3, SLC2A11, MTM1, KCNK10, ANKZF1, GSDMB, OR2S2, PPARD, TFAP2A, PLEKHM1, EGLN3,
TJP3, GJA3, SMNDC1, PLA2G4A, OR2C1, SLC6A5, KANSL1L, DIPK2B, PTPRN, ZFTA, EGF, CDKL3, CHST4, PCDHGA11, LEP, OLIG2, TBXA2R, SLC5A3, ONECUT1, ZC3H3, WNT11, ABCD1, TNR, ATOH1, CYB5R5,
GRIP2, PLIN2, TRANK1, GAGE1, ZNF471, LRFN3, SCN3B, RNF44, DDX27, GOLGB1, TSHZ2, PRKG1, NOTCH1, GPR50, ARMC9, EZH1, DUSP21, ZNF549, MEF2B, SHISAL1, FAM50A, USP53, SMR3A, ZCCHC14, RUSC2,
MAPK8IP2, CLN3, FEM1C, CADM1, CNPY4, ATP6V1C1, IFNAR1, AEBP1, ACVR2B, B3GALT1, LYPLA1-TCEA1, CTF1, ZNF423, AQP7, EDA, CACNA1E, MMP15, EVX1, OPLAH, PNLIPRP1, LRP10, SLC2A4, CA6, ZBTB44, TMEM8B,
CLDN3, CACFD1, BEST2, SLC49A3, LRRK1, RABEP2, ZXDB, EMILIN2, GPR17, C1QL1, HAO1, ACVRL1, PIGU, FFAR3, BCO1, DGKB, WASHC5, SASH1, PCDHB8, ARHGEF7, ZNF34, ELMO3, ZNF345, PRR36, HSF1,
SEC24B, OPRPN, GNL1, MYO1D, ZNF286A, MAP3K12, RRH, ATXN2L, CCNL1, FOXD3, ACAP2, WDTC1, PCDHA10, GRPR, SRPK3, BHLHE40, PPM1E, FBXL12, SLC4A8, MANBA, CRX, TREH, BICRA, SIRT4, MC5R,
IFNA21, DRP2, PTK2B, CAPN11, TRIM45, CEP162, KLC3, TNFRSF13B, YPEL5, ZNF208, BRAF, CDH9, PHF20L1, PLEKHF1, HECW1, SHMT2, OVOL3, LRRC19, LRRC3, AMH, GPR21, AMN, MPPED1, PDZK1IP1, SIX6,
ZNF222, FOXC2, RDH5, PDE6C, RAVER2, TCP11L1, NRDE2, CRB1, PAFAH2, GUCY2F, CSGALNACT2, TAS2R13, LUC7L, TRIM62, GALNS, ADAMTS20, KDM3A, RPGRIP1L, CDK3, MYH9, SPTBN5, CRIPTO3, JUND, GJB4, GRM5,
ULBP1, CRMP1, ADGRG1, OR1E1, ZXDA, IL1RAPL2, CNGB1, DDX43, PLEKHG6, PFKFB3, GUCA2B, ZNF232, KRTAP5-3, ANKRD12, WSB1, POU2AF1, TRIM31, PDZD7, ARL4C, MSX2, IGFALS, TNN, GPLD1, REM1, PLEKHA6,
TGIF1, MMP24, GRIN2C, PPARGC1B, ZNF225, DIP2C, SEMA3E, IRGQ, ENAH, ZNF668, NFATC4, TSPO2, CIBAR1, OMG, HTR6, UBE2L6, RGS6, AKAP9, LIN28A, EFHC1, MMP25, PIK3R2, GRIK4, MUC16, SLC5A2,
CSDC2, CNGA1, GABRA4, H2BC14, RUNDC3A, SNX13, PSORS1C1, TRIM15, GYPE, TAF5, IL11, RNASE12, SYF2, APOD, DCX, GMEB2, AMPH, ZNF701, TRPA1, CCDC121, LRRN2, MMD, TRHDE, GFRA4, TRIM13,
IFFO1, BPTF, RUNX1, NGF, RGL2, CHRM2, B3GAT1, ALX4, KCNB1, HDAC9, P2RY4, DYNC2H1, PRICKLE3, ZIC4, SLC26A1, KLF8, GPR31, JCAD, INKA2, USP3, WSCD1, ST6GALNAC5, RAB6B, GYPB, TCP10L,
TIGD6, TAS2R10, GFM1, CDPF1, THPO, CDK9, FSTL4, GTPBP1, OPRD1, ZC3H7A, EPHB1, COL8A2, DENND4A, ADCYAP1, LONRF3, AMHR2, TET3, MMP3, GNAT2, RNF128, NR1I3, ATP8B3, SLC9A3, H2BC3, SLIT3,
TRPS1, NALF2, IL37, SHOX, PRDM9, KRTAP2-3, PHF13, FRY, KIR2DL4, MARCHF8, ADAM29, BCL9, DNAJC28, GNRHR, FGF23, TIPARP, TENT4A, ZNF688, ZNF3, CFAP44, TAAR2, HHLA2, DAO, GHRH, MS4A12,
IRF9, ARHGDIG, CACNG4, KCNJ5, SEMA3D, TUT1, CTNND2, RBP3, PACC1, SAFB2, KRT32, FABP2, MMP16, NEIL1, SCN4A, DHX38, DAPK3, HDLBP, MORN1, ZC2HC1C, KCNK5, IFT70A, ARID3B, PLA2G2F, CCDC40,
FSHR, BLK, NCR1, RTN2, OR2W1, POU2F3, TMEM143, ERO1B, DLX2, FOXL1, TEX12, DVL2, MARS1, LARGE1, DIPK1A, H1-5, PRKCG, CA7, HIC1, ZNF548, PPP4R4, RNF39, CCR8, CEP41, SDC3,
SEZ6L2, PVRIG, SERPINE1, GNB3, SYT13, CSP2, PLPPR4, SOX5, TBC1D8B, ZNF217, ALAS1, LGI2, LOC102725023, SPINT1, WNT4, BAG6, SLC27A6, DMTF1, REEP2, RUNX1T1, MAGIX, MICAL3, SETD5, ARHGEF16, MAP3K3,
MGAM2, GCM2, KIF13B, C2CD3, FAABTP, LRRC32, AGAP2, ADAM30, LGALS13, NPBWR2, ITSN2, SLC7A10, SIK3, ARSL, SSTR2, PRKCE, ZNF81, IP6K1, PNPLA2, OGA, TRIM33, PLA2R1, SMR3B, KCNA2, TFAP2C

Decreased expression (1000):
UQCR10, FABP5, HDAC2, C1QBP, DCK, OXCT1, GTF2A2, PARP1, NLRP2B, PCNA, TIMM9, ADRB2, MRPL12, ACOT9, EBNA1BP2, LBR, CDC20, TSPAN6, POLE2, IARS2, MYCBP, ZNF274, AKT1, POLR3K, MSMO1,
LDHD, ITGAE, BLCAP, TARBP1, MCM3, POP5, SDHB, HSD17B10, PAFAH1B3, PSMG1, TMEM109, UBE3C, TXNDC9, ADI1, SRP9, MRPS16, POLR2K, PSMA4, TMCO1, SNRPE, CCNB2, MRPL3, SNRNP25, PFN1, TRIP13,
RUVBL1, DNAJC15, PYGL, MRPS7, ABCE1, G3BP1, TUBA4A, CYCS, HOXA5, TUBB6, RUVBL2, STOML2, POLE3, MAD2L1, COX16, YME1L1, PDSS1, FAM216A, CCNA2, PRPF4, DLGAP5, STUB1, GTF2H5, TEFM, TMX1,
SUV39H1, POLR1A, PMPCA, PSME3, MRPL33, COQ2, APOO, B4GAT1, PEX3, PSMA3, TSEN2, PSME1, COQ3, NEDD8, MGST2, UBE2N, SLIRP, PGAM4, DUS1L, PCBD1, ATP5MC1, MYC, USP14, BIRC5, PPA2,
NDUFB6, SNRPF, TOMM6, DCTD, VRK1, NAT10, COMMD8, DENR, SNRPD2, ANXA7, FASTKD3, MRPL16, IGFBP7, FKBP3, PRMT1, NDUFA8, SNRPB, MRPL17, SKP1, FASTKD5, RAN, NME1, POLA2, MRPS2, SKIC8,
MRPL42, GNG10, ANAPC1, CRYZ, CD320, SRSF2, ATP5PF, MEMO1, UBA3, MAT2A, POLR2L, SPCS1, UNG, CTPS1, SDHAF3, UBP1, SRSF3, CENPX, SSBP1, NME4, MRTO4, ERH, TMEM14B, FXN, ARPC5,
UBE2NL, RNASE7, MCM6, GYS1, NPLOC4, LYPLA1, MRPL19, ARPC1A, ANXA2, PFAS, WDR77, ENTR1, MDH1, HSPE1, MLLT11, CRTAP, ASF1B, SAMM50, LSM3, KIF14, TSPAN4, GTPBP8, PSMD14, NPR2, GET1,
ELOVL6, TCTA, GPD1L, DNAJC9, DNM1L, MAPKAPK3, PGRMC1, DMAC2L, UTP20, NDUFB3, TIMM23, ELAVL1, PUF60, NIP7, SIGMAR1, NIPSNAP1, CHEK2, TMSB10, PRCP, ABITRAM, NUP37, CD81, CDK4, OAT, CISD1,
SAE1, CSE1L, NIT2, CDKN3, RPA3, CDCA3, TMEM9B, TSPYL1, SNRPG, ATP5MF, ANAPC5, SDHC, HOXA10, RPP30, POLR2F, GPN3, ACP6, THOC7, HEATR3, FEN1, TFB2M, RTCB, ATP5MC3, TRMT61B, S100A2,
ATP6V1G1, MYL12B, THAP12, STMN1, RLIG1, TRA2B, NUSAP1, COPS4, HMGN1, RFC2, NDUFA1, TIPIN, CDCA4, DTYMK, NHP2, KANSL1, CCT4, ITGB3BP, TRIAP1, SEMA4D, DECR1, MRPL58, RPL26L1, PTCD3, ZWILCH,
PLS1, CDK1, CCT7, TGFBR2, REEP5, PSMD10, ANXA3, NDUFB2, NDUFA10, TUBA1B, COL4A2, HNRNPR, RPP40, CDC123, TOP2A, SRSF9, TTC27, GPS1, RACGAP1, PSMB3, FBXW2, SNRPD3, HACD3, CST3, TMEM33,
FBXL5, IFITM3, GRSF1, PRMT5, SNX6, LSM6, CSTF3, BUD23, DCXR, EIF2B1, GOT2, IFRD2, PBK, NAE1, SELENOF, PPID, ATP5MJ, CD58, LYRM2, MCM10, BZW1, SELENOT, SLC27A5, DEPDC1, DDX46,
PDCD2, CIRBP, MNAT1, DCTN3, POLR2G, CRLF3, SMARCD3, OGFRL1, HARS1, RBM14-RBM4, LSM4, RNPS1, ALG8, SCYL3, UBL5, AP5M1, HIGD1A, PGM1, IFITM2, TP53RK, ACYP1, PLAC8, BCS1L, ALG6, GRPEL1,
TBP, UNC119B, HSD17B12, ADSL, ATP1B1, ZNHIT3, NCAPG2, LCMT2, CENPS-CORT, NDUFAF1, PSME2, RTRAF, SRMS, ANP32E, UBE2G2, KIF20A, NAA15, ECD, TRAPPC3, FIS1, DHRS11, TMEM168, XPO1, ANP32A, GTF3C4,
PRDX4, RBM3, TMA7, YWHAB, AURKA, BST2, NELFB, NDUFC1, TACC3, QDPR, CDC23, SERBP1, ABHD14A, RXYLT1, MRPS33, GINS2, ZNF83, CYB561D2, HLA-DRB3, RAI1, TRMT5, SLC5A6, SUPT16H, STOM, UXT,
HSDL2, HMOX2, IDH3A, PDHB, PUS1, SLC25A46, AGMAT, MRPL39, DBR1, NUP205, UBE2E1, ZDHHC6, TOMM34, TUBA1C, ZNF185, POLA1, HSPA14, COX17, PPP2R3C, ATOX1, PITRM1, ZBTB38, NDUFA3, DTL, MRPS27,
JPT1, EIF4E, DPH2, COA3, FIRRM, CAAP1, TIMM8B, LSM5, ZNF226, DHX29, AGPAT5, NDUFB1, MRS2, KRT10, ATP5PO, UBE2M, VDAC3, CHMP6, TIGAR, GEMIN4, MCTS1, SPDL1, PCMT1, MOCS2, TMPO,
HPRT1, RBBP7, CLNS1A, XRCC5, EIF2S1, TMEM38B, CUL1, CHCHD7, RRM1, SLC25A11, SRPRB, GPN1, TMEM126B, STARD7, PGC, COX5A, NENF, UBE2V2, GLTP, LRIG1, TMEM50A, CSK, COG2, TRIM28, GCSH,
MTG1, MDFIC, C1GALT1C1, IL18, NUTF2, ATP5IF1, CTSC, SMYD2, LOC112694756, NDUFA9, MKRN2, CCT5, CENPA, METRN, SEC23A, COL4A1, HACD2, ALDH9A1, NUP85, GCFC2, MRPS35, LSM2, PHB1, MAPK13, NYNRIN,
SYPL1, NUCKS1, RFC3, MED28, TMOD3, OXSM, GEMIN2, RMI1, DUOX1, NDUFAB1, NOC3L, TIMM13, UCHL5, AP2S1, CUTC, ITPA, FN3KRP, NAP1L4, APEH, TIMM10B, RAB5IF, GYG1, CMC2, PPIC, PFDN1,
SRSF7, ECHDC1, OIP5, RFC5, SLC25A32, ARPC5L, ARL6IP5, FAM20B, ACTR10, GALNT11, ERCC6L, HNRNPA2B1, TMEM147, SH3D19, CKLF-CMTM1, CCT3, BID, WSB2, EZH2, SNU13, PIGH, GLOD4, RPS10, CSTF2, SNX17,
CPNE3, SPPL2A, WDR12, AFG3L2, CCNC, ALDH3A1, WDR43, HADH, BICD2, POLG2, OXA1L, EIPR1, RPS3A, PRPS2, WDR1, SESN1, CENPU, ISG20L2, MIS18A, IVL, TOP2B, GALNT1, GFUS, CKAP2, COMMD3-BMI1,
SACS, POTEF, PRDX1, HEATR1, MRPS22, RIOX2, TCEAL4, TCTN3, DUT, SUMF2, RIOX1, CYTL1, DEK, LRRC20, WDR3, ACTG1, GDE1, MICU2, RPS4X, RPL9, UBE2C, RPS26, GEMIN6, PA2G4, NEIL3,
SPTLC1, EXOSC9, ANAPC15, SPRR1A, NUP43, RPS11, UBB, HMGCS1, PHF11, PPP1R8, URI1, TOMM70, YARS2, SEPHS1, LOC128966597, DERA, VTA1, ALDH18A1, SERPINB6, SORD, RPS18, MRPL35, SCML2, CHAF1B, RPL41,
RPL23A, HMGB1, NCBP2, TRAPPC4, HEXIM1, LY6D, TFB1M, ACTR6, TECR, TUFM, DNTTIP2, RPL27, CKS2, HNRNPAB, TDP1, SS18L2, DEXI, SLC30A9, LYRM4, TMBIM4, PRMT3, ECHS1, MRPL23, COASY, IPO4,
BMAL2, FOXC1, SLC25A12, RPL32, LMNB1, PXMP2, RPL35, IPO5, PPA1, ZNF544, CHPT1, TRAPPC12, HMGN4, DCTPP1, AP2M1, EMC8, UQCRC2, CAPZA1, MSH2, DSN1, EDF1, TTK, CPVL, TSNAX, TMEM14A,
PEBP1, DGUOK, SLC25A10, LGALS3BP, FASTKD1, RPL36, ACYP2, SHQ1, INPP5A, UBE2K, MRPS30, TFAM, RRP15, NNT, RSU1, TTC19, HNRNPF, DDOST, RHOA, ARHGDIB, ARL6IP4, UCHL3, VBP1, LY86, ZNF207,
RNPEP, MCM5, PPP2R2A, SSNA1, SMARCD2, SRRD, CDK2AP1, ZWINT, SLC25A2, RPS19, PPP1CB, RPL7A, RPIA, TIMM8A, MRPS34, NOL8, HOXA10-HOXA9, KYAT1, POLR2H, ABHD10, NELFCD, MPZL1, PTBP3, NOP16, DKK1,
GPX3, RPLP1, MCMBP, NDC1, PRKAG1, PES1, TRIP6, S100A4, MACROH2A2, LYSET, PHB2, NDUFA7, GINS1, EEF1A1, CAPZB, HDDC2, PRKDC, RPS7, RPS6KC1, NEK4, PTGES3, ATP13A2, HAT1, RAD51C, PDCD5,
PUS7, CAV2, ATP6V0E2, LARS2, UQCRFS1, FZD7, NOP56, GADD45GIP1, RABEPK, HDAC1, COMMD10, STX10, GSTA4, UBE2D1, EFEMP1, TZMP1, FKBP1A, SOX15, ATP5F1C, ENDOG, CENPN, SUB1, PPIH, NCAPD3, PRR7,
FKBP14, MRPS14, SLC25A3, HERC6, TMEM165, SELENOW, HSPA4L, BTBD1, RBMX, MARCHF7, OLA1, VDAC1, OGFOD1, STARD13, RNF103-CHMP3, RCAN2, COX6B1, GET3, MRPL46, MDH2, NXT1, GSTP1, HMGN2, NPY, TMEM106C,
PAK1IP1, URB2, KANSL2, CAPZA2, RWDD1, GSTK1, IDE, NDUFAF3, CHRNA5, EXOSC8, PSMB7, RPL36AL, TM2D1, JPT2, PARL, HSPB1, IPO7, GTF2E2, SAMHD1, RAB27A, SNRPA1, TMEM185B, FERMT1, MRPL34, NPTN,
BAG2, ATP5PD, CYREN, CAVIN2, IARS1, SEH1L, EMID1, DPM1, MYBL2, HNRNPH2, NPC2, CNIH1, KDM1A, DARS2, NDUFS4, TSPAN3, SPRR1B, PCDHB16, SLC41A3, SUMO2, CIAO1, UBA2, NPM3, BANF1, PUS7L,
MAT2B, MTHFD1, API5, CTNNAL1, ADH5, CD151, ARFIP2, RPS17, SIVA1, SPC25, PDCD6, PNO1, NDUFS1, PAXIP1, RDH11, SPAG16, RBM12, PPIA, PAICS, HINT1, TLCD3A, BCLAF1, SYNCRIP, ICAM3, GALNT2,
PRDX5, TXN2, HMGN3, ADGRE1, TAX1BP3, PDF, TSPAN14, TMEM267, SCARB1, DONSON, MAPKAP1, TUBB4B, RPS29, SNUPN, FAM111A, PPM1F, MCM9, RPS15, SDHD, COX7B, CAMK1, GGH, PIGF, MED21, MOB1A,
PSRC1, RWDD2B, ZNF106, KRT7, SACM1L, EIF3I, SMIM10L1, RPL12, ACTR2, ACACA, CEBPA, EIF6, TOR1AIP2, TRMT11, DBF4, PSMD3, TMED3, G6PC3, PSMD1, UQCRC1, DCPS, SNX24, RPL17-C18orf32, SF3B3, MTPAP,
COQ4, RBBP4, PDLIM2, ORMDL2, TMX2, SLC9B2, LDHA, MED4, ARPC3, MPHOSPH9, TM9SF1, SLC2A8, NOLC1, MAGOHB, TRIM6-TRIM34, ASCC3, XRCC6, RPL27A, POLR1G, SNRPC, SNAPC1, RAB5C, UBE2S, KPNA3, BRIX1,
RAB11A, ISCA1, DLAT, RPL21, NUP155, AK4, AK2, ATP6V0E1, UTP11, UGCG, FUS, TOR1AIP1, ATP5F1A, TOMM20, RFC4, PDK3, ERAL1, DYNLL1, CLTB, ZNF443, IDH3B, RPS21, CBFB, CSTA, USP39,
RBL1, PRKCH, CNOT9, TRAPPC2L, CNBP, LIN7C, SUZ12, MXRA7, TMSB4X, HDGFL3, RITA1, HOPX, EOGT, CDC7, NT5DC2, LAMTOR2, RPL23, B2M, CDC42, ARL5A, RPLP0, PSMB6, RYK, NSMCE4A, NDUFS6,
RPL30, LRPAP1, CENPM, RPS27A, ELOC, TTC1, RPS15A, OXLD1, EHBP1, GLIPR1, TAF15, ASF1A, METTL8, ATP5PB, RPS2, STEAP4, RPS23, EFNB2, XYLT2, MYO5C, FBXL4, UAP1, ABCC4, TUBG1, ASAH1

Gene list: CRCGN017_MCF10A.TP53.M_24H:I10
promethazine 100.8 um perturbation at 24 h in MCF10A.TP53.M (Carcinogenome)
